# ursolic acid-7181

Organism: Homo sapiens
Source: Harmonizome dataset CMAP Signatures of Differentially Expressed Genes for Small Molecules
Set type: small molecule perturbation
Association: gene-small molecule associations by differential expression of gene following small molecule perturbation
Measurement: gene expression by microarray

Increased expression (99):
LPCAT3, CD44, NXT2, MID2, DENND4A, SH3BP2, SP110, MYL4, QKI, CAMK2G, IFITM1, LYPD1, SP100, IFI6, COL14A1, HERC6, TRIM14, AKAP7, MET, RRP12, SRPRA, ISG15, TPD52, ARHGAP35, IFI35,
CTNS, PPP4R3A, BST2, IFIT1, CACYBP, PMS2P3, MMP3, TNFRSF10B, SAMD9, COPA, PDE6B, TANK, PLPBP, DEGS1, AKR1C2, RNF19A, AEN, RHOQ, TRA2A, STAT1, INCENP, MORC3, ARHGDIB, SMARCA2, OAS1,
SOAT1, SLC29A1, CDH6, BRF2, GMEB1, JAKMIP2, DHX9, IFIH1, AFG2B, KITLG, CAPG, IFI27, ZNF639, ITM2B, ANKMY1, TMPO, CCDC88A, CLCN4, PTBP3, HMGCS1, SKIL, RCAN1, IRF9, ATP2B4, MAN1A1,
MAPK8, SOX4, HMGN5, CEACAM5, SNCA, SUV39H2, FLJ11292, ATXN7L3B, RINT1, PAPOLA, ELSPBP1, ALDH1L1, PLSCR1, LPXN, RAPGEF2, KRIT1, DNAJC28, INPP5B, GABPA, CASP3, PARP12, TRAPPC13, OAS3, PARD6B

Decreased expression (100):
- ABLIM3 (actin binding LIM protein family member 3)
- ACIN1 (apoptotic chromatin condensation inducer 1)
- ACTR3B (actin related protein 3B)
- AGBL5 (AGBL carboxypeptidase 5)
- AHDC1 (AT-hook DNA binding motif containing 1)
- ALOX12P2 (arachidonate 12-lipoxygenase pseudogene 2)
- ARHGEF16 (Rho guanine nucleotide exchange factor 16)
- ATAD5 (ATPase family AAA domain containing 5)
- BBC3 (BCL2 binding component 3)
- BRD9 (bromodomain containing 9)
- C14orf132 (chromosome 14 open reading frame 132)
- CAPN15 (calpain 15)
- CASZ1 (castor zinc finger 1)
- CBX4 (chromobox 4)
- CCDC9 (coiled-coil domain containing 9)
- CDC42EP2 (CDC42 effector protein 2)
- CFD (complement factor D)
- CHKB (choline kinase beta)
- CLSPN (claspin)
- CNNM4 (cyclin and CBS domain divalent metal cation transport mediator 4)
- CRYL1 (crystallin lambda 1)
- DDX31 (DEAD-box helicase 31)
- DGAT1 (diacylglycerol O-acyltransferase 1)
- FAH (fumarylacetoacetate hydrolase)
- FAM53B (family with sequence similarity 53 member B)
- FCHO1 (FCH and mu domain containing endocytic adaptor 1)
- FKBP10 (FKBP prolyl isomerase 10)
- FKBP14 (FKBP prolyl isomerase 14)
- FRS2 (fibroblast growth factor receptor substrate 2)
- FZD4 (frizzled class receptor 4)
- GABRA2 (gamma-aminobutyric acid type A receptor subunit alpha2)
- GOLGA3 (golgin A3)
- GPATCH1 (G-patch domain containing 1)
- GUCY1B2 (guanylate cyclase 1 soluble subunit beta 2 (pseudogene))
- H2AJ (H2A.J histone)
- H2BC17 (H2B clustered histone 17)
- HLA-J (major histocompatibility complex, class I, J (pseudogene))
- HOXC13 (homeobox C13)
- IFT70A (intraflagellar transport 70A)
- IRF1 (interferon regulatory factor 1)
- KLF11 (KLF transcription factor 11)
- LHX1 (LIM homeobox 1)
- LIN7B (lin-7 cell polarity scaffold B)
- LMCD1 (LIM and cysteine rich domains 1)
- LMNB2 (lamin B2)
- LRP3 (LDL receptor related protein 3)
- LRRC49 (leucine rich repeat containing 49)
- LY6D (lymphocyte antigen 6 family member D)
- LYL1 (LYL1 basic helix-loop-helix family member)
- MAFB (MAF bZIP transcription factor B)
- MAMLD1 (mastermind like domain containing 1)
- MAST3 (microtubule associated serine/threonine kinase 3)
- MKS1 (MKS transition zone complex subunit 1)
- MNX1 (motor neuron and pancreas homeobox 1)
- MXD3 (MAX dimerization protein 3)
- NBAS (NBAS subunit of NRZ tethering complex)
- OGFRL1 (opioid growth factor receptor like 1)
- ORAI3 (ORAI calcium release-activated calcium modulator 3)
- OTUD3 (OTU deubiquitinase 3)
- PDLIM2 (PDZ and LIM domain 2)
- PDZRN3 (PDZ domain containing ring finger 3)
- PIP5K1C (phosphatidylinositol-4-phosphate 5-kinase type 1 gamma)
- PLD3 (phospholipase D family member 3)
- PPIP5K1 (diphosphoinositol pentakisphosphate kinase 1)
- PPT2 (palmitoyl-protein thioesterase 2)
- PRICKLE3 (prickle planar cell polarity protein 3)
- PYCR3 (pyrroline-5-carboxylate reductase 3)
- RNF123 (ring finger protein 123)
- RPAP2 (RNA polymerase II associated protein 2)
- RPRM (reprimo, TP53 dependent G2 arrest mediator homolog)
- SDC3 (syndecan 3)
- SEZ6L2 (seizure related 6 homolog like 2)
- SH2D4A (SH2 domain containing 4A)
- SH3GL1 (SH3 domain containing GRB2 like 1, endophilin A2)
- SLC12A8 (solute carrier family 12 member 8)
- SLC26A6 (solute carrier family 26 member 6)
- SLC36A1 (solute carrier family 36 member 1)
- SMPD2 (sphingomyelin phosphodiesterase 2)
- SOX3 (SRY-box transcription factor 3)
- SPATA7 (spermatogenesis associated 7)
- SYCP2 (synaptonemal complex protein 2)
- TAP1 (transporter 1, ATP binding cassette subfamily B member)
- TBC1D13 (TBC1 domain family member 13)
- TLR5 (toll like receptor 5)
- TMC5 (transmembrane channel like 5)
- TMEM39B (transmembrane protein 39B)
- TMUB2 (transmembrane and ubiquitin like domain containing 2)
- TNK1 (tyrosine kinase non receptor 1)
- TNS2 (tensin 2)
- TSPAN14 (tetraspanin 14)
- TUT1 (terminal uridylyl transferase 1, U6 snRNA-specific)
- URGCP (upregulator of cell proliferation)
- VASH2 (vasohibin 2)
- VPS9D1 (VPS9 domain containing 1)
- WDR13 (WD repeat domain 13)
- ZBED1 (zinc finger BED-type containing 1)
- ZDHHC18 (zDHHC palmitoyltransferase 18)
- ZFP36 (ZFP36 zinc finger CCCH-type)
- ZNF778 (zinc finger protein 778)
- ZNHIT2 (zinc finger HIT-type containing 2)
